Organism: Homo sapiens
Source: Enrichr library LINCS L1000 Chem Pert
Set type: genes differentially expressed after treatment with a drug or compound
Resource: https://clue.io/

Up-regulated or higher (50):
AKT3, AKTIP, AMDHD2, APBB2, ARFIP1, ARID5B, ASPN, ATP11B, ATP2C1, ATP6V0E2, ATXN7L1, BABAM2, BACE2, BAIAP2, BLK, BTD, BTG3, CASP6, CCDC144A, CCL18, CD84, CIB2, COPE, CPS1, DAP,
DDB2, DDIT4, DDX28, DOCK2, FRZB, GLI2, GOLGA2, GPR161, ICAM1, ITPR1, LGI1, LOC400084, LOXL1, NCK2, PAK6, PCGF2, PLS1, PTK2B, RETREG2, SORBS3, TFDP1, TMEM267, TRAPPC6A, USP14, ZNF586

Down-regulated or lower (31):
- ACRV1 (acrosomal vesicle protein 1)
- ADAM18 (ADAM metallopeptidase domain 18)
- AKT1 (AKT serine/threonine kinase 1)
- ARHGAP33 (Rho GTPase activating protein 33)
- ARSD (arylsulfatase D)
- BNC2 (basonuclin zinc finger protein 2)
- CD164 (CD164 molecule)
- CDKN2D (cyclin dependent kinase inhibitor 2D)
- COCH (cochlin)
- CTDP1 (CTD phosphatase 1)
- CTDSP1 (CTD small phosphatase 1)
- GM2A (ganglioside GM2 activator)
- GNAT1 (G protein subunit alpha transducin 1)
- IFRD1 (interferon related developmental regulator 1)
- IGFALS (insulin like growth factor binding protein acid labile subunit)
- JMJD7 (jumonji domain containing 7)
- LHX1 (LIM homeobox 1)
- MCTP1 (multiple C2 and transmembrane domain containing 1)
- NOTCH1 (notch receptor 1)
- OGFRL1 (opioid growth factor receptor like 1)
- PLEKHH3 (pleckstrin homology, MyTH4 and FERM domain containing H3)
- POU3F2 (POU class 3 homeobox 2)
- PPP6R1 (protein phosphatase 6 regulatory subunit 1)
- PSMG1 (proteasome assembly chaperone 1)
- REEP5 (receptor accessory protein 5)
- RPAIN (RPA interacting protein)
- RPL39L (ribosomal protein L39 like)
- SMNDC1 (survival motor neuron domain containing 1)
- TEAD3 (TEA domain transcription factor 3)
- ZNF783 (zinc finger protein 783)
- ZNHIT2 (zinc finger HIT-type containing 2)

Gene list: CPC013 VCAP 6H-nrb 03823-10.0
